# AHR KO MOUSE GSE19411 CREEDSID GENE 1468 DOWN

Organism: Mus musculus (genes given as human orthologs)
Source: ChEA3 benchmark signatures
Content: genes that go down after a single transcription factor is knocked out, knocked down or overexpressed (GEO study)

Genes (358):
ABCG2, ACOT9, ACTG1, ACTN4, ACTR2, ACTR3, ADAM10, ADAM9, ADGRL4, ADM, AHNAK, AK3, AKAP12, ALDH1A1, AMFR, AMPD3, ANGPT2, ANKRD13A, ANP32B, ANP32E, ANTXR2, ANXA3, ANXA5, AP3S1, APBB2,
API5, APLN, ARHGEF12, ARPC2, ASAH1, ATF1, ATP13A3, ATP5F1B, ATP6AP2, ATP6V1A, ATP6V1H, ATP7A, AZIN1, B2M, BAG3, BCL6B, BST2, BTG1, CALD1, CALM1, CALM2, CALU, CANX, CAPN2, CAPZA1,
CAPZA2, CAV1, CAV2, CBFB, CCL2, CCN1, CCN2, CCNG1, CCT2, CCT6A, CD164, CD9, CD93, CDC42, CDH2, CDH5, CDKN2B, CFL2, CGGBP1, CHMP5, CHORDC1, CLIC4, CLINT1, CLTC, CMPK1,
CNBP, CNIH1, COL18A1, COL4A1, COL4A2, COPA, COPB2, CPNE3, CRCT1, CSNK1A1, CTNNA1, CTSL, CXCR4, CYFIP1, DDX1, DDX3X, DDX5, DEGS1, DENND5A, DHX15, DLG1, DNAJA1, DNAJB9, DOCK1, DOCK9,
DSTN, DUSP1, DYNC1H1, DYNC1I2, DYNLL1, EDEM3, EDN1, EHD4, EIF4A2, EIF4G2, ELOVL5, EMCN, EMP1, ESAM, ESD, ESM1, F2R, FABP4, FAM120A, FAM13B, FAM3C, FAM43A, FBXW11, FKBP1A, FKBP9,
FN1, FSTL1, GALNT1, GAPDH, GARS1, GDI2, GJA1, GLUD1, GNG11, GNG12, GOLGA7, GPC1, GPC4, GPX3, GRN, GSTO1, H6PD, HECTD1, HIF1A, HIPK3, HMGA2, HMGB1, HMGCS1, HMGN1, HMOX1,
HNRNPA2B1, HNRNPA3, HNRNPH2, HNRNPK, HNRNPU, HSP90AB1, HSPA5, HSPA8, HSPD1, HSPH1, IDH1, IER3, IPO7, ITGA6, ITGAV, KBTBD2, KCTD12, KLHL9, KPNA2, LAMA4, LAMB1, LAMP1, LAMP2, LAPTM4A, LARP4B,
LITAF, LRRC58, LRRFIP1, LYVE1, MAP2K1, MAP4K3, MAP4K4, MARCHF6, MARCKS, MBNL1, MCL1, MDFIC, METAP2, MMD, MMP2, MORF4L1, MORF4L2, MRFAP1, MSN, MTMR6, MTPN, MYADM, MYH9, MYL6, MYO18A,
NARS1, NCKAP1, NDFIP2, NEDD4, NEK7, NFE2L2, NID1, NLK, NPM1, NPTN, NUCB2, NUDT4, ODC1, P4HB, PACSIN2, PALD1, PCBP2, PCNP, PDE2A, PDIA3, PDK4, PDZRN3, PGF, PGRMC1, PHLDB2,
PICALM, PIP4P2, PITPNA, PKM, PLEKHA1, PLEKHA3, PLK2, PLPP1, PLS3, PLXND1, PPIC, PPP1CB, PPP2CA, PPP4R2, PROCR, PROS1, PRSS23, PSMA3, PSMD1, PSMD2, PTGDS, PTGES3, PTMA, PTP4A1, PTPN12,
RAB1A, RAB2A, RAB33B, RAB5A, RAB6A, RALB, RAP1A, RAP1B, RARS1, RBM17, RBM3, RBM7, RBMS1, RCN2, RCSD1, RFLNB, RHEB, RHOB, RHOQ, RNASE1, RNF111, RNF38, RPS2, RRAGC, RRAS2,
RRBP1, RTN4, S100A11, S100A4, S100A6, SACM1L, SAMD4A, SASH1, SCAMP1, SDCBP, SEC16A, SEC23A, SEC24D, SECISBP2L, SELENOT, SEPTIN7, SERINC1, SERPINE1, SERPINE2, SFR1, SGK1, SH3BP5, SH3GLB1, SLC30A4, SLC38A2,
SLC71A2, SMAD1, SPARC, SPP1, SPTAN1, SPTBN1, SQSTM1, SRPX2, SRSF1, SRSF5, SSR3, STT3A, SUMO1, SUMO2, SYNPO, SYT4, TAGLN2, TALDO1, TANC1, TCEAL8, TCEAL9, TCP1, TEX2, TFPI2, TGFBR2,
THBS1, TJP1, TM9SF2, TM9SF3, TMED2, TMSB4X, TMX1, TNC, TNKS2, TNPO1, TOB1, TOR1AIP2, TPM4, TPP1, TRAM1, TSPAN6, TTC13, TULP4, TYRP1, UBA1, UBE2G1, VAPA, VCL, VCP, VDAC2,
VIM, VPS4B, WASF2, WNK1, WWTR1, YWHAG, YWHAH, ZMPSTE24
